# aminolevulinic acid DB00855 human GSE8920 sample 2575

Organism: Homo sapiens
Source: Enrichr library Drug Perturbations from GEO
Set type: genes differentially expressed after treatment with a drug or compound
Resource: http://www.ncbi.nlm.nih.gov/geo/

Up-regulated or higher (304):
ABHD3, ABTB2, ACAD8, ACP5, ACVR1, ADAMTS13, ADGRG6, ADGRL2, ADM, AHR, ALAS2, ALDH3A1, ANKMY2, ANXA1, AOPEP, ARC, ARMCX1, ARMCX3, ARMCX6, ASAP1-IT1, ATF3, B3GAT1, BAG2, BAG3, BAZ2B,
BBX, BHLHE40, C14ORF56, CA12, CACNA1H, CALCOCO2, CAMTA1, CAP2, CAPG, CASP7, CBFA2T3, CBX4, CBX8, CCDC70, CCL2, CCL20, CD38, CD83, CDC42BPB, CDC50B, CDH7, CEBPA, CEMIP2, CFHR1, CHORDC1,
CHST7, CLU, CLUHP3, COXFA4L2, CPEB1, CPT1A, CRIP1, CRYAB, CSTF3, CUZD1, CYP19A1, DDAH2, DDIT3, DDIT4, DDX3Y, DEPTOR, DNAH2, DNAJB1, DPYD, DSG2, DUSP1, EEF1A2, EFNA1, EFNA3, EGFL6,
EGR1, ELF3, ENGASE, ENO2, ENPP2, EPB41L2, FABP7, FAM117A, FAM13A, FAM149A, FBXL14, FGF4, FGFR3, FKBP4, FLRT3, FMOD, FNDC3B, FOS, FOSL1, FZD10, FZD4, GADD45B, GADD45G, GALNT12, GATA2,
GBA3, GCNT1, GEM, GLRX, GOLGA8B, GPM6A, GPX3, GRB10, GREB1L, GSPT2, GSTA3, GSTCD, GYG1, HBA1, HBB, HBE1, HBG2, HCRT, HERPUD1, HLA-DOB, HLA-DQA1, HLTF, HMOX1, HOXA1, HOXA2,
HOXC10, HOXD4, HSP90AB1, HSPA1A, HSPA1B, HSPA1L, HSPA4, HSPA4L, HSPA5, HSPA6, HSPB1, HSPD1, HSPH1, ID2B, IER3, IER5, IFIT2, IGFBP4, IGLC7, IL17RB, IL6ST, IRF2, IRS2, JMJD6, JUN,
KATNIP, KCNA1, KCNK12, KIFAP3, KIZ, KL, KLHL25, LINC00588, LIPG, LOC100294341, LOC100506699, LOC100507009, LOC100507424, LOC100510692, LRP4, LRP5L, LRRC37A3, LY6H, LY86, MAFF, MAGEA10, MAGEH1, MAP4K1, MARCHF7, ME3,
MRPL18, MT1E, MTRF1, MXI1, MYCNOS, MYLIP, NAP1L3, NDRG1, NEAT1, NECTIN3, NELL2, NFKBIA, NHERF4, NKX2-2, NLGN4X, NMRK1, NOTCH1, NPIPB5, NR0B1, NR2E1, NR3C1, NR4A1, NRN1, NUCB1, NXPH4,
OPN3, OPTN, OXTR, P4HA1, P4HA2, PACRG, PARP12, PCDHGA5, PCK1, PDLIM1, PGF, PGM1, PIEZO1, PIK3C2B, PIR, PLA1A, PLEKHO2, PLIN3, PON3, PPP1R15A, PRAME, PRKD2, PRO1880, PSME1, PSPC1,
PTPN3, PXDC1, RAI2, RELB, RFPL2, RFPL3, RGPD6, RGPD8, RGS2, RHOB, RNF130, RPS4Y1, RXRA, S100A8, SASH1, SCGB2A1, SEL1L3, SERPINE2, SERPINH1, SH3BGRL, SIAH2, SIGLEC15, SIX1, SLC12A7, SLC13A2,
SLC17A3, SLC17A6, SLC3A2, SLC5A3, SLC7A9, SLC8B1, SLCO1B3, SNX7, SOAT1, SOWAHC, SOX21, SPIB, SPINK5, TAOK1, TAPBP, TCEAL9, TCF7L1, TCIM, TENT5A, TFAP2C, TGFB1I1, TMBIM1, TMEM135, TMEM53, TMPRSS5,
TNFAIP3, TNFRSF1A, TNNI3K, TPH1, TPST2, TRIB1, TRIM16, TSPYL2, TULP2, TYR, UNC13B, UPK1B, UPP1, USP9Y, USPL1, VEGFA, VIM, WDR19, WHRN, WNT16, WT1-AS, XK, ZCCHC2, ZIC3, ZNF137P,
ZNF157, ZNF160, ZNF721, ZNF91

Down-regulated or lower (296):
TIA1, STK32B, H2BC12, GTF2F2, ZNF675, FGF9, TRIM23, ADI1, SMN2, CRABP1, STARD7, CHODL, TSPAN8, INPPL1, WDR43, SETD6, LHFPL6, AP5S1, ALG12, H2BC4, SHISAL1, SMIM8, CLMN, MORF4, NTS,
PHF14, GTF2H2C, CLDN5, FAHD2A, LOC100508591, PBX1, DAZ3, GALR2, ELP5, COX16, PCSK2, TOMM40, ATP2A3, DCAF16, CSRNP3, SRD5A3, RXRG, PCDH9, QPCT, TBL1XR1, STK26, SKAP2, C8orf44, TRAT1, PIK3CA,
CYB5B, TGFB2, CENPB, FBN2, NSG2, FLRT2, SNCAIP, NRIP1, METTL8, LOC100506935, NPAP1, ST8SIA1, NIP7, EEF2, SLC26A2, PCCA, LIPA, AGR2, HOOK1, FANCL, APRT, SNRNP40, CPOX, SSR3, GNA11,
COL17A1, KRT3, ADCY8, EXOC2, FA2H, KCTD5, BCL2L1, PCTP, SPATA31C2, ZNF512B, CATSPERZ, CFHR4, GNA13, DAPK3, SCGN, TMEM254, PDGFRA, TIAM1, PCDH8, NAB1, CDH8, TUT1, MARCHF1, RALB, TMA16,
ANKEF1, TMEM106B, BCAP29, TRPC4, P3H4, AGAP1, TSPAN7, FAM168A, BCHE, SOX11, SYNE3, ADAM10, MYLK, RND3, CAD, IREB2, PDCL3P4, PRR7, RBM41, PAIP1, LOX, ZBED1, PRELID3B, UBE2G2, EIF4E,
NKX2-1, RAC3, UTRN, C10orf95, PRSS2, NXPE3, PLXNC1, KCNG2, HLA-DRB3, MAGEA11, GULP1, PLCB1, NACC2, GHRH, FBXO5, CCDC106, RAPGEF4, CLDN18, SRM, LIPE, DENND5B, FKTN, PCP4, MAP4K3, LRP6,
NRTN, LANCL1, TWSG1, CDKAL1, MACIR, STUM, ARMCX5, SP3, OCA2, NDST4, SNURF, COQ2, SNAI2, ARHGAP15, SLC37A1, NTM, ARNT2, ADRA2C, PIPOX, VSNL1, MMP10, EMX2, FAM169A, TRAF4, LRFN3,
H3C7, KCNK2, GAP43, SENP2, H2BC10, CYP2W1, TAF13, PPP1CB, ARHGAP29, RASSF9, KATNB1, OPA3, COQ4, MCTP1, CBARP, TMEM47, MAP3K2, LCP1, SOHLH2, RIPK1, ATP5MC2P1, POLH, MFSD6, MRPL19, DHRS1,
C1RL, ETS2, AMBN, H2BC21, ADORA1, PPP4R3B, LRRC37A4P, DHRS11, TRIL, KLHL27, TM4SF1, SLITRK5, H2BC12L, MOB1A, SLC35A3, DEAF1, IDH1, RECQL, FKBP14, RCAN2, PLPPR3, ZNF180, H1-2, LOC100507630, GATC,
SLC7A6, EMP3, APOOL, VIP, NALF1, CREB1, TMEM177, LUZP2, SCT, DSPP, TUBGCP3, ABCB6, TMED7, PCYOX1, SLC35F2, CERS6, ANOS1, RPEL1, CRYBA2, KCTD12, YEATS4, LMNB1, MICAL2, RPS4XP6, SIX3,
GCNT2, LRFN4, SPAST, BZW1, TMEM209, TNPO2, GJA1, MAGOHB, EDIL3, MED4, CA11, RBFOX1, MCTP2, SEMA3C, ARL5A, TMEM158, CD177, DYNC1I2, GABBR2, RCAN1, PALM2AKAP2, UBA2, POLE3, ABCA11P, NR1H2,
NCAPH, EIF1AY, ACTL6A, CBFB, CHRDL1, DUS4L, CNTN1, LACTB2, REEP1, NPY, SLC25A21, ST6GALNAC5, RCBTB1, KCNF1, TRAPPC13, ASCC3, TFF3, NAA50, RALA, SDHAF3, NRBF2

Study: GSE8920
